Organism: Homo sapiens
Source: Enrichr library LINCS L1000 Chem Pert
Set type: genes differentially expressed after treatment with a drug or compound
Resource: https://clue.io/

Up-regulated or higher (62):
- ACOX1 (acyl-CoA oxidase 1)
- AFF1 (ALF transcription elongation factor 1)
- AKAP13 (A-kinase anchoring protein 13)
- AKT1 (AKT serine/threonine kinase 1)
- APOE (apolipoprotein E)
- APPBP2 (amyloid beta precursor protein binding protein 2)
- ARHGAP35 (Rho GTPase activating protein 35)
- ATP13A1 (ATPase 13A1)
- ATXN2L (ataxin 2 like)
- AURKA (aurora kinase A)
- CAPG (capping actin protein, gelsolin like)
- CARMIL1 (capping protein regulator and myosin 1 linker 1)
- CASKIN2 (CASK interacting protein 2)
- CCKAR (cholecystokinin A receptor)
- CCL5 (C-C motif chemokine ligand 5)
- CDKN2D (cyclin dependent kinase inhibitor 2D)
- CENPN (centromere protein N)
- CFLAR (CASP8 and FADD like apoptosis regulator)
- CLCA2 (chloride channel accessory 2)
- CLIP1 (CAP-Gly domain containing linker protein 1)
- CMAS (cytidine monophosphate N-acetylneuraminic acid synthetase)
- CRBN (cereblon)
- CREB1 (cAMP responsive element binding protein 1)
- CRYGC (crystallin gamma C)
- CSF2RA (colony stimulating factor 2 receptor subunit alpha)
- DBH (dopamine beta-hydroxylase)
- DCAF11 (DDB1 and CUL4 associated factor 11)
- DEFB1 (defensin beta 1)
- DTX2 (deltex E3 ubiquitin ligase 2)
- EHMT1 (euchromatic histone lysine methyltransferase 1)
- EMCN (endomucin)
- EN1 (engrailed homeobox 1)
- ENDOU (endonuclease, poly(U) specific)
- FAM182B (family with sequence similarity 182 member B)
- FBXL12 (F-box and leucine rich repeat protein 12)
- FDFT1 (farnesyl-diphosphate farnesyltransferase 1)
- FLAD1 (flavin adenine dinucleotide synthetase 1)
- FUBP1 (far upstream element binding protein 1)
- HDC (histidine decarboxylase)
- HEMK1 (HemK methyltransferase 1, mitochondrial release factors N(5)-glutamine)
- HES1 (hes family bHLH transcription factor 1)
- HTR5A (5-hydroxytryptamine receptor 5A)
- IDH2 (isocitrate dehydrogenase (NADP(+)) 2)
- IFNW1 (interferon omega 1)
- IGHM (immunoglobulin heavy constant mu)
- ITCH (itchy E3 ubiquitin protein ligase)
- JMJD7 (jumonji domain containing 7)
- KAZALD1 (Kazal type serine peptidase inhibitor domain 1)
- KIF5C (kinesin family member 5C)
- KRT31 (keratin 31)
- LYST (lysosomal trafficking regulator)
- MAP4K1 (mitogen-activated protein kinase kinase kinase kinase 1)
- MTMR7 (myotubularin related protein 7)
- NAV2 (neuron navigator 2)
- NR3C1 (nuclear receptor subfamily 3 group C member 1)
- NRIP3 (nuclear receptor interacting protein 3)
- PDIA5 (protein disulfide isomerase family A member 5)
- PTGES3 (prostaglandin E synthase 3)
- RAC2 (Rac family small GTPase 2)
- SHC1 (SHC adaptor protein 1)
- SKP1 (S-phase kinase associated protein 1)
- SLC25A13 (solute carrier family 25 member 13)

Down-regulated or lower (12):
- ABCC8 (ATP binding cassette subfamily C member 8)
- DAXX (death domain associated protein)
- DERA (deoxyribose-phosphate aldolase)
- DUSP7 (dual specificity phosphatase 7)
- EED (embryonic ectoderm development)
- HERC6 (HECT and RLD domain containing E3 ubiquitin protein ligase family member 6)
- IFNA2 (interferon alpha 2)
- ITCH (itchy E3 ubiquitin protein ligase)
- LPGAT1 (lysophosphatidylglycerol acyltransferase 1)
- RUVBL1 (RuvB like AAA ATPase 1)
- SESN1 (sestrin 1)
- TIMM9 (translocase of inner mitochondrial membrane 9)

Set: CPC012 A375 6H-BRD-K56196992-10.0
